# KNTC1

Organism: Homo sapiens
Source: CM4AI KOLF21J CRISPRi Gene Perturbation Atlas, Harmonizome

Up-regulated genes (295):
ACSS1, ACTL6B, ADGRD1, ADGRE3, ADGRG3, AGTR1, AKR1C2, ALOX12B, AMER3, ANGPTL3, ANGPTL7, ANKRD33B, ARHGAP15, ARHGDIG, ARRDC2, AUP1, AURKC, BAAT, BHMT, BMP5, BMP8B, BTBD18, BTN1A1, C16orf86, C17orf114,
C19orf12, C19orf67, C1orf202, C1orf53, C20orf204, C6orf163, CA4, CCDC152, CCDC17, CCDC83, CCR6, CD300LF, CD38, CEACAM19, CEBPD, CEP162, CEP192, CES3, CFAP107, CFAP47, CFAP61, CHD5, CHRNA3, CIMIP2C, CLEC4C,
CNBD2, CNIH1, CNPPD1, COL17A1, COPS7A, CPNE5, CPZ, CRACDL, CRTC2, CRYBB2, CSNK1E, CTAGE9, CTSF, CYBB, CYP3A7, CYP4F22, DAO, DCAF12L2, DCDC2B, DEF8, DHRS9, DMBX1, DNAH10, DNAI7, DNASE1L2,
DPPA3, DRD2, DRD4, EDN2, ENPP3, EPHA5, ERFL, F5, F7, FAAH, FAM153A, FAM162B, FAM167B, FCSK, FGD2, FGF22, FLACC1, FNDC5, FOXP2, FYB2, GAL3ST3, GALNT9, GCHFR, GIPC1, GLOD5,
GLT8D2, GNPAT, GPR78, GREP1, GSDMA, GTSF1, H2BC8, H4C1, H4C6, HCFC2, HHATL, HLA-DOB, HTR2B, IDUA, IGSF10, IL15, IL2RB, INHA, IQUB, ITGAM, KASH5, KCND1, KCNJ10, KCNJ2, KCNJ4,
KCNJ8, KCNK15, KCNK7, KCTD19, KDM4B, KDM8, KRT86, LAIR1, LAMC3, LCN2, LENG9, LGALS9, LMX1A, LRG1, LRRC24, LRRC3, LRRC43, LRRC46, LRRC66, LSMEM2, LYRM4, LYST, MAMDC4, MBLAC1, MC1R,
MCOLN3, MEDAG, MEI1, MEOX2, MFSD11, MGAT4C, MGAT5B, MLANA, MOG, MRC1, MSH5, MUSTN1, MYBPHL, NAB1, NAT16, NEURL3, NHLRC1, NPIPA2, NPIPB6, NR5A1, NRG3, NTN4, OASL, OPN1SW, OPRM1,
OR2AT4, OR56A4, OSTN, OTOF, OVOL3, OXER1, PACRG, PCDHA13, PCDHB13, PCDHGA7, PDILT, PELO, PFKFB1, PITPNM2, PLCG2, PLD4, PNMA8C, PON3, POTEF, PP2D1, PRAM1, PRCD, PREB, PRR20G, PRSS21,
PTGR3, RAB1B, RAB3GAP1, RAI2, RANBP6, RARA, RASGRF1, REEP1, REN, RGL4, RIIAD1, RNF121, RNF148, RNF17, RPA4, RPUSD1, RSPH10B, RSPH9, RTL9, RUMY3, RUNX3, S100B, SCARF1, SCRT2, SERTAD1,
SHISAL2A, SHOX, SIRT6, SLC10A1, SLC15A2, SLC17A8, SLC22A14, SLC22A2, SLC25A35, SLC7A10, SLC7A14, SLCO1C1, SNX22, SPATA18, SPATS1, SPINK13, SPINK2, SPMIP11, SPMIP9, SPON2, SPTBN5, SPZ1, ST18, STAG3, SYCE2,
TATDN3, TBX20, TBX21, TCEAL1, TCF25, TENT5C, TEX30, TM4SF1, TMEM171, TMEM215, TMEM82, TMTC2, TNS4, TRAF7, TRIM58, TRIM63, TRPV3, TSGA13, TSPAN19, UBA7, UBOX5, UTS2R, VSTM2L, VWC2L, WASHC3,
WDFY1, WFDC9, WNT3A, WNT5A, WNT9B, ZAN, ZEB1, ZFP28, ZHX1, ZNF324, ZNF492, ZNF511, ZNF524, ZNF556, ZNF578, ZNF703, ZNF750, ZNF816, ZSWIM1, ZSWIM3
